Gene list: CPC010 MCF7 24H-BRD-K57037351-10.0
Species: Homo sapiens
Database: Enrichr library LINCS L1000 Chem Pert
Set type: genes differentially expressed after treatment with a drug or compound
Resource: https://clue.io/

Up-regulated or higher (47):
APBA1 GGA2 GLO1 IDH2 CYP2W1 CEP85 FKBP1A CCDC92 ALDH1B1 LMO4 SMNDC1 CYP51A1 VAT1 QPCT DYNC2LI1 CEP43 ADH5 ABCA5 GPX1 ITGA8 BMP10 BLOC1S1 SNCA ALMS1 GOLGA2
DPT DMWD USP14 BNIP3 ABCA2 HESX1 ADCK2 SLC14A2 FAM13B ABCA6 PTK2B CEACAM5 KCNQ1 CTRB2 HMBS PPP2R5D ATXN1 ASRGL1 EPOR BHLHE40 ADAM20 OGFRL1

Down-regulated or lower (47):
ELK4, ABI2, AMD1, IFNA2, CCND2, CSTF1, DNAH3, ACTB, DENND3, C9ORF38, DUSP3, WASHC3, ZNF83, DNAJA2, ATP9A, DSP, ZNF821, ATP2A3, APOOL, ANKRD2, DDX19A, HNRNPH2, ARMH3, TFDP1, CNTLN,
FBLN1, CES3, ALDH9A1, APOE, CHD3, DDR1, CHN2, ARAP2, STAT5B, EXOC2, TM9SF3, CDC16, FCAR, DR1, VIPAS39, WIPF2, AHCYL2, BEND5, ALDOA, INSIG1, CXCL2, KAZN
